Organism: Homo sapiens
Source: Enrichr library LINCS L1000 Chem Pert
Set type: genes differentially expressed after treatment with a drug or compound
Resource: https://clue.io/

Up-regulated or higher (31):
- APOA1 (apolipoprotein A1)
- ARID4B (AT-rich interaction domain 4B)
- ASB4 (ankyrin repeat and SOCS box containing 4)
- ASRGL1 (asparaginase and isoaspartyl peptidase 1)
- ATP6V0B (ATPase H+ transporting V0 subunit b)
- BZW1 (basic leucine zipper and W2 domains 1)
- CCND2 (cyclin D2)
- CEBPZ (CCAAT enhancer binding protein zeta)
- CEP76 (centrosomal protein 76)
- DNAH9 (dynein axonemal heavy chain 9)
- DNM1L (dynamin 1L)
- DTNA (dystrobrevin alpha)
- DYNC1LI2 (dynein cytoplasmic 1 light intermediate chain 2)
- ESR1 (estrogen receptor 1)
- FRMPD1 (FERM and PDZ domain containing 1)
- FSD1 (fibronectin type III and SPRY domain containing 1)
- HAVCR1 (hepatitis A virus cellular receptor 1)
- HUS1 (HUS1 checkpoint clamp component)
- IFT122 (intraflagellar transport 122)
- IGF1R (insulin like growth factor 1 receptor)
- KRT5 (keratin 5)
- LDAH (lipid droplet associated hydrolase)
- MLEC (malectin)
- MYLK (myosin light chain kinase)
- MYO1F (myosin IF)
- PDE4DIP (phosphodiesterase 4D interacting protein)
- PDGFRA (platelet derived growth factor receptor alpha)
- PTMA (prothymosin alpha)
- RELB (RELB proto-oncogene, NF-kB subunit)
- RETSAT (retinol saturase)
- WASHC3 (WASH complex subunit 3)

Down-regulated or lower (39):
ARFRP1, GGA2, KAZALD1, CDK16, IGFBP3, PARP2, SIRT5, EHD1, COL8A1, ADCK2, NALF2, CLDN7, ST3GAL5, BLOC1S1, DRAM1, DDX19A, HHEX, IGL, MFNG, PSMC6, THRA, NTRK2, PTGS1, CEP104, DSCR4,
ASGR2, CEP85, CD7, PVRIG, ATP5ME, DHRS2, DPYD, AGXT, ATP2A3, SOX4, DAP, DLEC1, ANK2, AKR1C1

Set: CPC005 A549 6H-dubinidine-10.0
